Gene set: Vanillic-Acid
Species: Homo sapiens
Database: Enrichr library LINCS L1000 Chem Pert Consensus Sigs
Set type: genes differentially expressed after treatment with a drug or compound
Resource: https://maayanlab.cloud/sigcom-lincs/#/Download

Up-regulated or higher (246):
DPT, FBLN1, SLC38A1, ZEB2, MT1F, SDC1, EGR2, PLEKHM1, BACH1, RSBN1, COL17A1, RANGAP1, TEX10, ZFPM2, EAPP, BID, THBS4, TENM3, HIP1R, SYBU, DCLK1, MPO, JOSD1, MRTFA, TRIO,
PKM, RTL8C, PDGFRL, MFAP4, IMP4, MMP13, DIXDC1, KLF10, TGFBI, QKI, SPP1, TOX3, TMEM45A, AMOTL2, WWC2, CX3CR1, COMT, UBE2G2, DOP1B, HSD17B2, ENPP1, PDLIM3, FGB, NUSAP1, EIF1AY,
WWP2, FGL2, IL1RN, PWP2, CISH, S100A8, TIMP3, RPS6KA5, SCGB2A2, THAP11, COL14A1, SFRP4, TPSB2, AGR2, MAST2, ALDH18A1, PLXNB2, HOMER3, COL10A1, ATP2A3, GREM1, PGRMC2, EPB41L4B, WDR7, PIP,
DHRS2, NFATC3, STUB1, ZYX, EGLN3, FILIP1L, MAN2A1, EIF4E, CA2, TWIST1, ACO2, MT1E, FST, PRTN3, CRIP2, IRS2, VTCN1, NXN, JUNB, LAMA3, ITPRID2, S100A9, NVL, ASS1, MFAP5,
SLC31A2, SLC39A6, RTN1, DDX3Y, SLC24A3, CITED2, STK39, PDGFC, ODC1, NLGN4X, PEG3, TENT4A, LPIN1, SOWAHC, PIEZO1, KDM5D, ELANE, GAS1, HDC, FLNA, PTGER4, CYTL1, LMNA, MICAL2, SLC30A1,
SHC1, VDR, PELI1, CSTF2T, MYBL1, CHGB, ARID5B, VPS37B, DEGS1, HOMER1, EEF1A2, SPTSSA, SMCHD1, COL4A5, EPB41L3, CASP3, S100P, CLC, KMO, CASD1, GORASP2, CADM1, PGAM1, IL7R, TOB1,
ACKR3, SNAP25, SCRG1, CAV1, KLHL21, SPINK1, DUSP7, APOD, COMP, PRG2, SQOR, TGFB1, P4HB, CDK17, TRAPPC10, ELF4, HOXC6, THBS1, CTSK, GSTM3, DCN, BPI, FABP4, ESRP2, ACTA2,
ADAT1, DEFA4, RRM2, RELN, TCN1, SYT1, ITGBL1, PFKL, ADARB1, ATP6V0D1, KCNS3, HK2, INSM1, LAMP5, IRS1, BEX3, ELN, COLEC12, KIF13B, COL5A2, ASPN, INHBA, CASP10, PTPN13, ADO,
TAGLN, GNAI1, DLC1, PHTF2, DNAJC6, LYZ, PKNOX1, DPYSL2, TENT5A, NCAM1, REEP1, PPIF, FRAT2, NELL2, FABP1, TSPAN4, ACAN, GSE1, SPOCK2, PDLIM5, ITM2A, RHOB, ACTG2, TPSAB1, PID1,
SEMA3C, TXNL4A, DLD, TUFT1, DNAJA3, VPS4B, JPT1, NSF, DNAJC12, MYLK, COL11A1, PRKACB, FMOD, MFAP3L, PPP3CA, PPP1R3C, ISG15, CST7, CHN1, SNAI2, AZU1

Down-regulated or lower (245):
MYO5C, TMOD1, RSRP1, LAT2, C2CD2, BBOX1, SPTBN1, TRIM22, ATP6V1D, PI3, SPRR2B, MME, BTN3A1, DHRS3, RUBCNL, GSAP, ALG6, TCL1A, OXA1L, A2M, NMB, LAPTM5, TFPI2, RDH11, BAG2,
BST2, FLI1, TNFAIP3, GPX3, CNN3, PODXL, TMEM126B, TF, DRC9, LRRC23, CPM, CYBA, DNTT, SPON1, KRT15, NPR3, SLC15A2, EYA2, PMEL, SERPINB6, CCNG1, MALL, SCGB2A1, FXYD5, CXCL1,
DNALI1, HSP90B1, HNMT, HEBP2, FUCA1, ALAS2, RBM34, ALDH3A2, COCH, CD40, GNG7, NCAPD3, WFDC2, CEP57, CXCL13, CA12, SERPINE2, PLAAT3, B3GNT2, SELENBP1, MSX1, ERAP2, ADGRL2, SIGIRR, PDE8B,
IARS2, CXCL3, CDH2, DIRAS3, OARD1, CHST11, ETNK1, HOXA10, YME1L1, CFI, ALDH1A2, NEBL, GSTA1, LYN, IFT88, PSMB8, SLC67A1, ASPH, B4GALT6, CFB, WIF1, IFI16, RARRES1, PLIN2, GDI2,
POLR2I, CD69, TCEA1, HLA-B, ERAP1, CD200, SOX17, SPRR3, HSPA5, HLA-C, CTSH, NEU1, ALG8, NPC2, SLC47A1, LDHB, HLA-A, KLK10, SERPINB1, ARMCX2, KCNJ15, CTSZ, TARBP1, DIPK1A, BCL2A1,
PCP4, ANPEP, MRPL16, CHMP4A, CXCL8, JADE2, CTSB, BCAT1, GDF15, MET, SELENOP, PSIP1, CD52, SELL, MDK, PIGP, PRDX6, SPA17, POLR1D, APOBEC3G, ALDH9A1, MUC16, PLA1A, MACF1, TTC17,
SLC17A3, STEAP1, PLAC8, NPY, ASRGL1, GTPBP8, KCTD14, CETN2, ENPP2, IGFBP6, ACOT13, HACD3, CIAO3, ALDH1A1, GABRP, CXCL5, CCDC86, IDO1, GREB1, CAPG, RHCG, KLK11, ALDH2, SMARCA1, ZDHHC6,
NTS, LXN, MSN, ZSCAN18, PITPNC1, CD59, PTGIS, NKX3-1, PLEK2, SCD5, DPP4, ACP5, AGTR1, CXCL2, PLAAT4, FABP5, ALDH3A1, DCBLD2, APOC2, KRT18, ARG2, RBM39, SFN, VLDLR, F2RL1,
PHF11, CES1, SMC1A, CD38, STAG3, TAP1, MPP1, ALDH5A1, APEX1, TRAF5, MEF2C, PAK1, RLN1, CLIC1, RND1, ORAI3, PPOX, SPINT2, FOXA2, MSMB, UBR5, TMEM135, BCL11A, PSMB9, ARHGAP32,
RASGRP1, SLC2A5, KRCC1, PHYH, HLA-F, OXTR, AKR7A2, HLA-DQA1, TACSTD2, GMPR, SERPINB9, PDZK1IP1, MLF1, GSTA4, RBM25, EIF2S3, APOC1, CHL1, OPHN1, CD81
